# 8d chlorpromazine

Organism: Rattus norvegicus
Source: Enrichr library TG GATES 2020
Set type: genes differentially expressed in rat or human cells and tissues after a compound
Resource: https://toxico.nibiohn.go.jp/english/

Genes (127):
- Zfp697 (zinc finger protein 697)
- St8sia1 (ST8 alpha-N-acetyl-neuraminide alpha-2,8-sialyltransferase 1)
- Ccnd1 (cyclin D1)
- Ednra (endothelin receptor type A)
- Retreg1 (reticulophagy regulator 1)
- Foxn3 (forkhead box N3)
- Sgk1 (serum/glucocorticoid regulated kinase 1)
- Cdkn3 (cyclin-dependent kinase inhibitor 3)
- Panx1 (Pannexin 1)
- Cdca3 (cell division cycle associated 3)
- Rrm1 (ribonucleotide reductase catalytic subunit M1)
- Phlda3 (pleckstrin homology-like domain, family A, member 3)
- Hykk (hydroxylysine kinase)
- Igg-2a (gamma-2a immunoglobulin heavy chain)
- Slc16a10 (solute carrier family 16 member 10)
- Sez6 (seizure related 6 homolog)
- Poteml2 (POTE ankyrin domain family member M like 2)
- Acsm5 (acyl-CoA synthetase medium-chain family member 5)
- Slc34a2 (solute carrier family 34 member 2)
- Jun (Jun proto-oncogene, AP-1 transcription factor subunit)
- Nrep (neuronal regeneration related protein)
- Myh10 (myosin heavy chain 10)
- Tmem144 (transmembrane protein 144)
- Mt2 (metallothionein 2)
- Paqr9 (progestin and adipoQ receptor family member 9)
- Mad2l1bp (MAD2L1 binding protein)
- Meox2 (mesenchyme homeobox 2)
- Slc4a4 (solute carrier family 4 member 4)
- Sult2a6 (sulfotransferase family 2A, dehydroepiandrosterone (DHEA)-preferring, member 6)
- Pla2g2a (phospholipase A2 group IIA)
- Atp1b1 (ATPase Na+/K+ transporting subunit beta 1)
- Rgs16 (regulator of G-protein signaling 16)
- Enpp2 (ectonucleotide pyrophosphatase/phosphodiesterase 2)
- Mrpl50 (mitochondrial ribosomal protein L50)
- Sqor (sulfide quinone oxidoreductase)
- Nusap1 (nucleolar and spindle associated protein 1)
- Arhgap11a (Rho GTPase activating protein 11A)
- Crem (cAMP responsive element modulator)
- Nupr1 (nuclear protein 1, transcriptional regulator)
- Col1a2 (collagen type I alpha 2 chain)
- Bco1 (beta-carotene oxygenase 1)
- Fmo5 (flavin containing dimethylaniline monoxygenase 5)
- Aldh1a1 (aldehyde dehydrogenase 1 family, member A1)
- Socs2 (suppressor of cytokine signaling 2)
- Cd14 (CD14 molecule)
- Gpr68 (G protein-coupled receptor 68)
- Cyp4f6 (cytochrome P450, family 4, subfamily f, polypeptide 6)
- Eri2 (ERI1 exoribonuclease family member 2)
- Gsta3 (glutathione S-transferase alpha 3)
- Cimap1b (ciliary microtubule associated protein 1B)
- Inmt (indolethylamine N-methyltransferase)
- Gpt (glutamic--pyruvic transaminase)
- LOC100912167 (uncharacterized LOC100912167)
- Gnl3 (G protein nucleolar 3)
- Ifgga2l1 (interferon-gamma-inducible GTPase 2 like 1)
- Abcc3 (ATP binding cassette subfamily C member 3)
- Mcts2 (MCTS family member 2)
- Pyroxd2 (pyridine nucleotide-disulphide oxidoreductase domain 2)
- Parpbp (PARP1 binding protein)
- Adh1c (alcohol dehydrogenase 1C (class I), gamma polypeptide)
- Sack1d (scaffolding CK1 anchoring protein D)
- Adora2b (adenosine A2B receptor)
- Syne2 (spectrin repeat containing nuclear envelope protein 2)
- Egr1 (early growth response 1)
- Slc25a25 (solute carrier family 25 member 25)
- Mlc1 (modulator of VRAC current 1)
- Znrf3 (zinc and ring finger 3)
- Cdc20 (cell division cycle 20)
- Csrp1 (cysteine and glycine-rich protein 1)
- Id4 (inhibitor of DNA binding 4)
- Etfbkmt (electron transfer flavoprotein subunit beta lysine methyltransferase)
- Slc1a3 (solute carrier family 1 member 3)
- Popdc2 (popeye domain cAMP effector 2)
- P2rx4 (purinergic receptor P2X 4)
- Cmtm6 (CKLF-like MARVEL transmembrane domain containing 6)
- Sorl1 (sortilin related receptor 1)
- Cyp1a2 (cytochrome P450, family 1, subfamily a, polypeptide 2)
- Ect2 (epithelial cell transforming 2)
- Map4k4 (mitogen-activated protein kinase kinase kinase kinase 4)
- LOC100909928 (uncharacterized LOC100909928)
- Kif18b (kinesin family member 18B)
- Ankh (ANKH inorganic pyrophosphate transport regulator)
- Cavin3 (caveolae associated protein 3)
- Pxmp4 (peroxisomal membrane protein 4)
- Spc25 (SPC25 component of NDC80 kinetochore complex)
- Lox (lysyl oxidase)
- Csad (cysteine sulfinic acid decarboxylase)
- Slc22a8 (solute carrier family 22 member 8)
- Arrdc3 (arrestin domain containing 3)
- Rbl1 (RB transcriptional corepressor like 1)
- Plin2 (perilipin 2)
- Pbk (PDZ binding kinase)
- Zdhhc23 (zDHHC palmitoyltransferase 23)
- Cyp1a1 (cytochrome P450, family 1, subfamily a, polypeptide 1)
- Ugt2b1 (UDP glucuronosyltransferase 2 family, polypeptide B1)
- Igfals (insulin-like growth factor binding protein, acid labile subunit)
- Paip1 (poly(A) binding protein interacting protein 1)
- Btg3 (BTG anti-proliferation factor 3)
- LOC100910237 (uncharacterized LOC100910237)
- Spink1 (serine peptidase inhibitor, Kazal type 1)
- Rad51b (RAD51 paralog B)
- Pabpc1l2a (poly(A) binding protein, cytoplasmic 1-like 2A)
- GM13377
- Mad2l1 (mitotic arrest deficient 2 like 1)
- Slc1a2 (solute carrier family 1 member 2)
- Slc27a5 (solute carrier family 27 member 5)
- Tacc3 (transforming, acidic coiled-coil containing protein 3)
- Ifi44l (interferon-induced protein 44-like)
- Hycc2 (hyccin PI4KA lipid kinase complex subunit 2)
- Cyp4b1 (cytochrome P450, family 4, subfamily b, polypeptide 1)
- Dab1 (DAB adaptor protein 1)
- Cds1 (CDP-diacylglycerol synthase 1)
- Shc1 (SHC adaptor protein 1)
- Miox (myo-inositol oxygenase)
- Acsm3 (acyl-CoA synthetase medium-chain family member 3)
- Por (cytochrome p450 oxidoreductase)
- Ssx2ip (SSX family member 2 interacting protein)
- Scrn1 (secernin 1)
- Nt5e (5' nucleotidase, ecto)
- Nectin2 (nectin cell adhesion molecule 2)
- Hamp (hepcidin antimicrobial peptide)
- Synpo (synaptopodin)
- Apol9a (apolipoprotein L9a)
- Ptpdc1 (protein tyrosine phosphatase domain containing 1)
- Ugt2b34l1 (UDP glucuronosyltransferase 2 family, polypeptide B34 like 1)
- Jund (JunD proto-oncogene, AP-1 transcription factor subunit)
- Ifi27l2a (interferon, alpha-inducible protein 27 like 2A)
